Set: Parathyroid hormone Osteocyte 50 nM GSE61351
Species: Mus musculus
Database: Enrichr library RNA-Seq Disease Gene and Drug Signatures from GEO
Study: GSE61351
Set type: genes differentially expressed between conditions of a GEO RNA-seq study
Resource: http://www.ncbi.nlm.nih.gov/geo/

Up-regulated or higher (496):
Aars1, Abce1, Acsl4, Acta2, Actb, Actg1, Actn1, Actn4, Actr2, Actr3, Adam9, Adamts5, Adamtsl4, Aebp1, Ahnak, Ak1, Akr1a1, Akt1, Aldoa, Alpl, Amotl2, Angptl2, Ank, Antxr1, Anxa1,
Anxa2, Ap2m1, App, Arf1, Arhgdia, Arl4c, Arpc1b, Atf4, Atp13a3, Atp1a1, Atp2a2, Atp5f1a, Atp5f1b, B4galt1, Bgn, Bhlhe40, Bmp1, Brd2, Bsg, Btf3, Bzw1, C1qtnf6, Cald1, Calm1, Calr,
Calu, Canx, Cap1, Capn2, Caprin1, Capzb, Cavin1, Ccn5, Ccnd2, Ccng1, Cct2, Cct3, Cct5, Cct7, Cct8, Cd63, Cd81, Cdc42, Cdh11, Cdkn1a, Cfl1, Chd4, Clic1, Cltc, Cnbp,
Cnn2, Cnn3, Col11a1, Col12a1, Col5a1, Col5a2, Col5a3, Col6a1, Col6a2, Col6a3, Copa, Crlf1, Csde1, Csf1, Csnk1a1, Csrp1, Ctnna1, Ctnnb1, Ctsb, Ctsd, Ctsk, Ctsl, Cttn, Cxcl14, Cyp1b1,
Ddb1, Ddr2, Ddx3x, Ddx5, Dkk3, Dock7, Dpysl3, Dst, Dync1h1, Dynlt3, Ecm1, Eef1a1, Eef1b2, Eef1g, Eef2, Efemp2, Eif1, Eif2s3x, Eif3a, Eif3b, Eif3c, Eif4a-ps4, Eif4a1, Eif4b, Eif4g1,
Eif4g2, Eif4h, Eif5, Eif5a, Emilin1, Emp1, Enah, Eno1, Errfi1, Esd, Ext1, Fbln2, Fbn1, Fgf7, Fgfr1, Fkbp9, Flna, Flnb, Flnc, Fn1, Fndc3b, Fosl2, Frmd6, Fscn1, Fstl1,
Fth1, Ftl1, Fzd1, Ganab, Gapdh, Gas1, Gdi2, Gja1, Gm10275, Atp6-ps, Gm13394, Gm15459, Gm15500, GM20388, Gm28661, Gm29216, Gm5641, Gm7336, Gm8797, Gnai2, Gnas, Gnb1, Gpx3, Gzme, H3f3a,
H3f3b, Has2, Hdgf, Hdlbp, Hif1a, Hnrnpa1, Hnrnpa2b1, Hnrnpa3, Hnrnpab, Hnrnpf, Hnrnpk, Hnrnpu, Hsp90aa1, Hsp90ab1, Hsp90b1, Hspa4, Hspa5, Hspa8, Hspa9, Hspd1, Hspg2, Htra3, Huwe1, Ifitm3, Igfbp4,
Igfbp5, Igsf10, Il11, Il13ra1, Il1rl1, Il4ra, Il6st, Inhba, Ipo5, Iqgap1, Itga11, Itgb1, Itgb5, Itm2c, Kif5b, Kpnb1, Lamb1, Lamp1, Lamp2, Laptm4a, Ldha, Lgals1, Lima1, Lims1, Lmna,
Lox, Loxl2, Lpp, Lrp1, Lrrc59, Ltbp2, Ly6e, Ly6a, Maged1, Map4, Map4k4, Marcks, Mcl1, Mlec, Mmp13, Mmp14, Mmp2, Morf4l1, Morf4l2, Mprip, Msn, mt-Atp6, mt-Co1, mt-Co2, mt-Co3,
mt-Cytb, mt-Nd1, mt-Nd2, mt-Nd4, mt-Nd5, mt-Nd6, Mtpn, Mxra8, Myadm, Mybbp1a, Myh9, Myl12a, Myl6, Myof, Naca, Nap1l1, Nars1, Ncam1, Nedd4, Nfe2l1, Nfe2l2, Niban1, Niban2, Nisch, Nono,
Npc2, Npm1, Nptn, Nucleolin, Nudt4, Nxn, Olfml2b, Osmr, P4hb, Pabpc1, Pafah1b1, Palld, Pappa, Pcolce, Pdgfrb, Pdia3, Pdpn, Pebp1, Pfn1, Pgam1, Pgk1, Picalm, Pkm, Plat, Plec,
Plod2, Plod3, Plxnb2, Pmepa1, Polr2a, Postn, Ppfibp1, Ppia, Ppp2ca, Ppp3ca, Prdx1, Prg4, Prkar1a, Pros1, Prpf8, Prrc2c, Prrx1, Psap, Psmd2, Ptbp1, Ptgfr, Ptgfrn, Ptma, Ptn, Ptpn11,
Ptprf, Pxylp1, Qsox1, Rab7, Rac1, Rack1, Ran, Rbfox2, Rbm3, Rhoa, Rnf11, Rock2, Rpl10, Rpl13, Rpl13a, Rpl17, Rpl18, Rpl18a, Rpl19, Rpl21, Rpl23a, Rpl24, Rpl29, Rpl3, Rpl31,
Rpl32, Rpl4, Rpl41, Rpl6, Rpl7, Rpl7a, Rpl8, Rpl9, Rplp0, Rplp1, Rpn2, Rps10, Rps11, Rps14, Rps15, Rps15a, Rps17, Rps18, Rps19, Rps2, Rps23-ps1, Rps24, Rps25, Rps27a, Rps3,
Rps3a1, Rps4x, Rps5, Rps6, Rps8, Rps9, Rpsa, Rpsa-ps10, Rrbp1, Rrm1, Rtn4, S100a11, S100a6, S1pr1, Scd2, Sdc1, Sdc2, Sdc3, Sdc4, Serbp1, Serinc1, Serinc3, Serpinb2, Serpinb6a, Serpine1,
Serpine2, Serpinf1, Serpinh1, Sf3b1, Sfrp1, Sfrp4, Sgk1, Sh3glb1, Sh3pxd2a, Sh3pxd2b, Slc16a1, Slc1a3, Slc29a1, Slc39a1, Slc39a14, Slc39a7, Slpi, Smim3, Socs3, Sod3, Son, Sparc, Spp1, Sptbn1, Sqstm1,
Srrm2, Srsf5, Ssr3, Stat3, Steap2, Stt3a, Sulf1, Surf4, Tagln2, Tardbp, Tcp1, Tgfbr2, Thbs2, Timp1, Timp2, Timp3, Tjp1, Tm4sf1, Tm9sf3, Tmbim6, Tmed2, Tmem43, Tmsb10, Tnfrsf1a, Tnfsf11,
Tnn, Tnpo1, Tpi1, Tpm1, Tpm2, Tpm3, Tpm4, Tpr, Tpt1, Trip12, Tsc22d1, Tspan4, Tuba1a, Tuba1b, Tuba1c, Tubb5, Tubb2a, Tubb6, Txn1, Txndc5, Uba1, Ubb, Ubc, Ube2d3, Ubr4,
Ubr5, Uck2, Ugdh, Usp9x, Vcan, Vcp, Vdr, Vegfa, Vim, Vmp1, Wdr1, Wls, Wnk1, Xdh, Ybx1, Ywhab, Ywhae, Ywhag, Ywhaz, Zcchc24, Zyx

Down-regulated or lower (498):
1700066M21Rik, 2310022B05Rik, 3425401B19Rik, Armh4, 7530428D23Rik, Abi3, Abi3bp, Acan, Ace, Actn3, Adam12, Adamts15, Adamts17, Adamts18, Adamts9, Adgrd1, Adh1, Adipoq, Afap1l2, Agt, Aldh1a7, Aldh1l2, Aldoc, Als2cl, Amigo3,
Ammecr1, Angpt1, Ankrd35, Ankrd6, Antxr2, Aoc3, Ap1s2, Appl2, Arc, Arhgap24, Arhgef6, Arnt2, Asb10, Asb4, Aspn, Asrgl1, Atp1a2, Atp1b1, Atp2a3, AU021092, B4galnt3, Baiap2l2, Bambi, Bcan, Bcar3,
Bglap, Bglap2, Bglap3, Bhlha15, Bmf, Bmp3, Bmp8a, Bmp8b, Bmper, Btla, C130050O18Rik, C3, Ccdc194, Ca3, Cacna1h, Cacnb3, Cacng5, Cadm1, Camk2a, Camk2b, Ca12, Carmil1, Ccdc149, Ccdc80, Ccdc88c,
Ccn3, Ccpg1, Cd109, Cd1d1, Cd200, Cd28, Cd2ap, Cd36, Cdkn1c, Cdo1, Cemip, Cercam, Cfd, Cfh, Cgref1, Chmp4c, Chrdl1, Chst13, Chst15, Ckb, Clec11a, Clic5, Cmya5, Col10a1, Col11a2,
Col13a1, Col15a1, Col1a1, Col1a2, Col22a1, Col24a1, Col2a1, Col4a5, Col8a1, Col8a2, Comp, Coxfa4l2, Cp, Cped1, Cpne5, Cpz, Creb3l1, Creb3l3, Cryab, Cspg4, Cxcl12, Cyb561, Cybrd1, Cyfip2, Cystm1,
Dap, Dapk2, Dchs2, Dcn, Dhcr24, Dhrs3, Dixdc1, Dkk1, Dlg2, Dlx3, Dlx5, Dmp1, Dmpk, Dner, Dock9, Dok5, Dpysl2, Dtna, Dysf, Eeig1, Eepd1, Egln3, Ell2, Elmo1, Enpp5,
Enpp6, Entpd3, Entrep1, Epb41l2, Epcam, Esm1, Ezr, F2r, Fabp3, Fabp4, Fabp5, Fam110d, Fam20c, Fam78b, Farp2, Fat1, Fat3, Ffar2, Fgd3, Fgf1, Fgf9, Fgfr2, Fkbp7, Flvcr2, Foxd1,
Foxo1, Frmd4b, Frzb, Fxyd1, Fzd4, Fzd5, Fzd8, G0s2, Gabrb3, Gal, Gale, Galnt3, Galnt5, Gas6, Gbp4, Gbp6, Gbp8, Gbp9, Gcnt1, Gdf10, Glipr1, Idi1-ps1, Gm43302, Gvin4, Gnai1,
Gngt2, Gpd1, Gper1, Gpnmb, Gpr141, Gpr176, Gpr88, Gprin3, Gpx8, Gramd1b, Gramd2a, Gsg1l, Gsn, Gstm7, Gucy1a1, Gvin1, Hapln4, Hck, Hdac9, Hey1, Hid1, Hip1, Hipk2, Hmgcs1, Homer2,
Hpgd, Hspb2, Hspb7, Hvcn1, Id2, Id4, Idh1, Idi1, Ifitm1, Ifitm5, Ift57, Ighm, Il1rn, Inpp5a, Insc, Insig1, Insig2, Irx5, Islr, Itga10, Itga7, Itgbl1, Jam2, Kank1, Kazald1,
Kcnb1, Kcnf1, Kcnk1, Kcnk2, Kcnk6, Kcnma1, Kcnt2, Kctd12, Kctd14, Klf12, Klf2, Klf4, Klhl13, Klhl30, Lamc2, Lbh, Lfng, Lgalsl, Lgi2, Lifr, Limch1, Lipc, Lmo7, Lnx2, Loxl4,
Lpar3, Lpl, Lrch1, Lrp2bp, Lrp4, Lrrc1, Lrrcc1, Lrrn4cl, Lum, Lzts1, Magi2, Mamdc2, Map3k5, Mapre2, Mbnl1, Mboat1, Mcur1, Me2, Mef2a, Mef2c, Mepe, Mest, Metrnl, Mfap5, Mgll,
Mgst3, Mical3, Mlip, Mme, Mob3b, Msmo1, Mtss2, Mtus1, Myl10, Mylip, Mylk, Mylk3, Myo1d, Myom1, Ncf1, Ndnf, Ndrg1, Ndrg4, Nhsl1, Nog, Ca2, Nrp2, Ntn4, Nuak1, Ociad2,
Olfml2a, Omd, Otor, P4ha1, Panx3, Pappa2, Papss2, Pcdh10, Pcdh18, Pcdh20, Pcp4l1, Pcsk6, Pdgfa, Pdgfd, Pdgfrl, Pdzd2, Penk, Pgbd5, Phex, Phospho1, Phtf2, Pi15, Pick1, Pik3ip1, Plaat1,
Plaat3, Plb1, Plcd1, Plek, Plekhh2, Plin1, Plppr4, Plppr5, Plxnb1, Pnpla2, Pparg, Ppfia2, Ppfibp2, Ppip5k1, Ppm1e, Ppp1r3b, Ppp1r3c, Prcp, Prelp, Prex1, Prkar2b, Prr15, Prr5l, Ptgis, Pth1r,
Ptpn4, Ptprz1, Pwwp3b, Rab11fip4, Ralgps2, Ramp1, Rapgef4, Raph1, Rarres1, Rasgrp2, Rassf4, Rcan2, Rcor2, Reck, Reps2, Rerg, Retn, Rgs16, Rgs3, Rhbdl2, Rhpn2, Ripor2, Rnf144b, Rnf43, Robo2,
Rom1, Rpl30-ps9, Rspo2, Rspo3, Rtkn2, Rtn4rl1, S1pr3, Satb2, Sc5d, Scd1, Scml4, Scn3a, Scrn1, Scube3, Selenbp1, Sema3a, Sema3b, Sema3d, Sema4d, Sfrp2, Sgca, Sgk3, Sgms2, Shisa2, Shox2,
Shroom2, Slc13a5, Slc17a9, Slc22a23, Slc2a13, Slc36a1, Slc36a2, Slc40a1, Slc5a3, Slc6a2, Slc7a2, Slc8a3, Smagp, Smox, Smpd3, Snta1, Snx7, Sorbs2, Sorcs1, Sort1, Sost, Sox6, Sp7, Specc1, Spns2,
Sppl2a, Srgap3, Srpx2, St14, St3gal1, St3gal6, Stap2, Stc2, Steap4, Styxl2, Susd2, Susd5, Synm, Syt6, Tbx2, Tbxas1, Tdrp, Tent5a, Tg, Thbs1, Thbs4, Tlcd4, Tm7sf2, Tmem117, Tmem119,
Tmem151a, Tmem229b, Tmem62, Tmie, Tmtc1, Tmtc2, Tnc, Tnfrsf11b, Tns1, Tshr, Tspan7, Txnip, Uaca, Unc5c, Usp20, Vldlr, Vstm4, Wnk4, Wnt10b, Wscd2, Xylt1, Zbtb7c, Zfp862-ps
